# Bestatin (hydrochloride)_SNU-1

Organism: Homo sapiens
Source: Harmonizome dataset Tahoe Therapeutics Tahoe 100M Perturbation Atlas
Set type: drug perturbation
Association: gene-drug perturbation associations by differential expression of gene following drug perturbation
Measurement: gene expression by RNA-seq

Bestatin (hydrochloride) perturbation in SNU-1 cell line (Tahoe Therapeutics)

Increased expression (100):
PKM, SCD, AHNAK, ZBTB20, PABPC1, EGFR, ADAM10, GCNT1, PPP1R15A, DSCAM, APP, ITGB1, LOC112694756, ANK2, SHC1, PHLDA1, B2M, MYL6, HSPA9, EEF2, SERPINB1, SAMD4A, IMMP2L, LDHA, RPL3,
ENOX1, EML4, PYGB, EEF1G, KLF3, HDAC9, CYP51A1, IFI6, VPS13B, TMSB4X, EIF2AK2, TMEM14B, BCAS3, TBC1D5, ARL15, ADAM9, HIVEP2, EZR, LOXL3, FBLN2, ITPR2, PLEKHA4, METTL15, EIF4B, ANKFN1,
LUC7L2, LRBA, DARS1, PRG2, ZFAND3, CALR, RPS18, PPP3CA, KDM5C, NARS1, PIWIL1, PPP1R12B, SPTBN1, RO60, MGAT5, ARRDC3, HSP90AB1, PTPRG, TRAPPC9, GYS1, XPR1, RNF213, PLK2, HNRNPA3, ZKSCAN1,
FBXO42, BTBD9, MIDEAS, BAZ2B, HOMER1, NDFIP1, CDC42BPA, MSL1, DIAPH2, USO1, FAM168A, NFE2L1, PLPP3, PDGFC, OS9, BST2, TMEM65, HEG1, MACF1, NCEH1, TMEM135, PRKAR1A, YWHAH, SLC3A2, WASF2

Decreased expression (100):
GAPDH, PTMA, TPT1, RBMS3, RPS6, RPS8, ACTG1, CPED1, PDE4B, MKI67, RPL34, RPL35A, TOP2A, RPL37A, SSBP2, ERO1A, GOLGA4, WSB1, DLG1, RPLP1, CENPF, HSP90B1, RPL23, NAP1L1, SMC4,
B3GALT1, ZEB1, DIAPH3, RPL12, NUCKS1, NFAT5, FLNB, EVI5, RPS13, NAV2, RPL26, RPLP2, HSP90AA1, RPL11, RPLP0, NQO1, KPNB1, RPS21, RPS24, RPS3, RPS25, RPL19, CALM2, RPL9, RBM39,
S100A9, HSPB1, RBPJ, ARID4B, RPL37, QKI, CAMTA1, RPS23, TM4SF1, KDM3A, RPL38, ECT2, TAF1D, RPL36, PFN1, RFC3, NIPBL, MYL12B, S100A4, RPS12, RPS19, KHDRBS1, ZNF292, NF1, RPS10,
RPL5, RPS27A, CENPE, JMJD1C, RPL7A, RPL30, S100A10, TPX2, HMGB1, ASXL1, RAB7A, CACNB4, PPP2R2A, CSE1L, RACK1, PUM2, MT2A, MKLN1, S100A6, PPP6R3, FNDC3B, GNAS, CRPPA, RRM2, RPL32
